Organism: Mus musculus
Source: Enrichr library HDSigDB Mouse 2021
Set type: gene signatures collected for Huntington's disease research
Resource: https://www.hdinhd.org/

Genes (114):
Jun, Ifrd1, Fam162a, Nrn1, Hspa1a, Sstr5, Rps6ka1, Fxyd2, Dusp1, Eaf1, Krt8, Flnc, Ckb, Mtmr10, Anxa1, Uck2, Hspa5, Krt18, Gch1, Klf6, Slc41a2, Nfkbia, Ace, S100a4, Pam,
Ezr, Ctsl, Slc15a4, Sdcbp, Jund, Mdm2, Hmga1, Gadd45a, Ripk3, Errfi1, Rhob, Acadm, Ppp1r15a, Mvp, Arpc1b, Ret, Ier3, Cish, Casp3, Prkar1b, Gstm2, Dclk1, Gfap, Map1a, Gpc6,
Vgf, Stmn4, Cd151, Bhlhe40, Rasa2, Kcnk3, Lmna, Btg2, Gstm7, Ndrg2, Prdx6, Rrad, Anxa2, Rab3c, Crcp, Emp1, Cdkn1a, Slc6a6, Sh2b3, Egr1, Dgka, S100a10, Tuba4a, Hbegf, Bin1,
Lama5, Grina, Dusp6, Map2, Fkbp11, Msn, Ninj1, Eno1b, Vegfd, Ywhag, Myadm, Sult2a2, Kcnc4, Col5a1, Ehd4, Klf4, Rdh10, Sdc1, Hspa1b, Spr, Fkbp1a, Hspb1, Plaur, Vat1, Syt4,
Sct, Col1a1, Csrp3, Gdf15, Lgals3, Acly, Mybpc1, Fosl1, Srd5a1, Calr, Atf3, Rala, Plat, Bcat1

Gene set: Genes Up-Regulated In HD Markers In Rat PC12 Cells GSE2602
Study: GSE2602
